Organism: Homo sapiens
Source: Enrichr library RNAseq Automatic GEO Signatures Human
Set type: genes differentially expressed between conditions of a GEO RNA-seq study

Up-regulated or higher (250):
ABL2, AC069368.3, AC093616.4, ACTR1B, ADAM12, ADAMTS15, ADAMTSL1, ADORA2B, ADRA1B, AFDN, AHR, AK3, AKAP8L, ALKBH1, AMMECR1, ANKDD1A, ANKRD1, ANKRD30BL, ANXA3, AP4E1, APOLD1, ARHGAP21, ARHGAP26, ARL5B, ARRDC4,
ARVCF, ASMTL, ASXL1, ATP1B1, ATP6V1B2, BAIAP2L1, BTRC, C1GALT1, C1QTNF7, CAB39L, CAMK2D, CASP4, CAV2, CBX1, CBX6, CCDC117, CD164, CD47, CDKN1B, CELSR2, CFH, CH507-42P11.8, CHPF, CIDECP1, CITED2,
CMKLR2, COL11A2, COL8A1, COLGALT2, COMMD5, CPA4, CREBRF, CTAGE1, CYP1B1, CYP2A6, CYP4V2, DAAM1, DAB2, DCAF1, DCAF7, DDIT3, DENND4B, DGCR2, DKK1, DOCK9, DYRK1A, EIF5A2, EML4, EML5, ENTPD7,
EPS8, ERG28, ERN1, FAAH, FBXO28, FHIP1A, FMN2, FNIP2, FRMD6, FRMPD4, FUCA1, FZD2, GADD45A, GBE1, GDAP1, GDF15, GHITM, GLCCI1, GOT1, GPBP1L1, GPR37, GPRC5A, HAPLN3, HIVEP2, HK2,
HSPA13, IL1RAP, IP6K1, IQSEC1, IRAK1, JUND, KBTBD7, KBTBD8, KLF5, KMT2C, LACTB, LAMA3, LARP4, LATS2, LBR, LIN7C, LIPA, LMBRD2, LRRN3, LRRN4CL, LUC7L2, LYSMD3, MAP2K4, MAT2B, MEAK7,
MED28, MEST, METTL15, MFN2, MIDN, MIEF1, MKNK2, MOV10, MPP2, MRTFA, MSRB3, MT1E, MT1X, MUC1, MXD1, NACC2, NCF2, NCKAP5L, NCOA7, NDUFC2, NEDD4L, NKIRAS2, NME1-NME2, NPPB, NRBF2,
OCLN, OLR1, ONECUT2, OSTM1, OTUD4, PDP1, PEG10, PER3, PHLDB2, PI4K2A, PIP4K2C, PKIA, PNRC2, PPP4R3B, PRPS1, PSKH1, PTAR1, PTPN1, PTPRQ, PURB, RAB27B, RASAL2, RCHY1, RDX, RMND5A,
RNF144B, RO60, RP11-195F19.29, RP11-347C12.3, RP11-350D23.4, RP11-766F14.2, RP11-958N24.2, RP13-582O9.6, RP5-1187M17.10, RRP15, RUSC2, RYBP, SACK1B, SAMTOR, SCAP, SEC31B, SERINC2, SESN2, SETDB2, SH2D4A, SH2D5, SIPA1L1, SKAP2, SLC23A2, SLC2A3,
SLC30A1, SLC30A7, SLC35D1, SLC37A4, SLC41A3, SMCR8, SNAPC1, SPPL3, SQSTM1, STC2, STMN3, STXBP6, SYPL1, SYT16, TBCEL, TDRP, TERF2IP, TGFB2, TGIF2, TIPARP, TMED5, TMEM123, TMEM164, TMEM178B, TMEM250,
TMEM33, TMEM8B, TMPPE, TMX3, TNFRSF12A, TNRC6B, TOMM34, TRIB3, TSPAN4, TUBA4A, TXNRD1, UAP1, UQCC1, VGLL3, VPS4B, WBP2, WDR37, WNT5B, WWP2, WWTR1, ZBED11, ZBTB18, ZBTB4, ZC3H12B, ZDHHC20

Down-regulated or lower (250):
ABHD14B, ABRACL, ACTG2, ADAM10, ADAM9, ADAMTS12, ADCY3, ADGRA3, AIDA, AKR1B1, ANAPC16, ANKIB1, ANO4, ANPEP, AP1S2, APBA1, API5, APLP2, APOBEC3C, ARLN, ARMCX1, ATG12, B3GNT2, BAALC, BFSP1,
C14orf119, CAMK4, CAMSAP2, CAP1, CCN4, CCNG1, CDC42BPA, CDH2, CDK14, CDK2AP1, CEP95, CKAP4, CLDN11, CLMP, CNRIP1, COL13A1, COL27A1, COL7A1, CORO2B, COX15, CRTAP, CRYBG3, CSRP1, CTSK, CTSO,
CTSZ, CUTA, CYP2S1, CYP4F30P, DAB2IP, DLL4, DNAJC18, DOCK4, ECE1, EDIL3, EIF2S1, ELF4, ELOA, EMC1, EMC10, EMP1, ERLEC1, ERLIN1, F2R, F3, FAM180A, FEM1B, FGF1, FKBP3, FKBP9,
G3BP1, GABRB1, GALNT1, GGCT, GJA3, GLT8D2, GNB4, GNG2, GNPNAT1, GNPTAB, GPR161, GPR173, GPR180, GULP1, GXYLT1, H4C4, H4C5, HFE, HIGD1A, HINT3, HMGN4, HSD17B2, HSD17B6, IDS, IL13RA1,
IL6, INHBA, INPP4B, ITGA4, ITGB1BP1, ITGB3, ITGB5, JAK2, KATNAL1, KCNK2, KCTD12, KDELR3, KDM1B, KDSR, KITLG, KRAS, LAMC1, LMLN, LRRC15, LSM14A, LTBP1, MANBA, MCFD2, MGAT2, MGAT4B,
MICAL1, MINDY2, MPZL1, MSI2, MXRA5, MYADM, MYOCD, NAA50, NEK7, NES, NID2, NRG1, NT5DC2, OGA, OGT, OSTC, PANX1, PCDHB14, PDE4B, PGM2L1, PHLDA1, PHTF2, PIK3R2, PITPNA, PLAT,
PLEKHG4, PLOD1, POGLUT1, POGLUT3, POLR2M, POSTN, PRNP, PRRX1, PRSS35, PSMB6, PTGS1, PTPRF, PXDN, PYGO1, QDPR, QSER1, RAB11FIP2, RAB14, RAB3B, RALB, RAP2A, RASSF2, RASSF3, RBM22, RBSN,
RIPOR2, RIPOR3, RNF11, RNF152, RP11-572P18.1, RSU1, S100A4, SACS, SAMD3, SANBR, SAR1B, SBNO1, SCARA3, SEC14L1, SEC23A, SEC63, SEPTIN6, SEPTIN9, SERPINB7, SERPINE1, SGCB, SGCD, SIRT1, SLC25A24, SLC25A43,
SLC25A51, SLC30A5, SLIT2, SNAI2, SORL1, SRD5A3, SRSF1, STK39, STRAP, STS, SUMF1, SYNE2, SYNGR3, TBX5, TBXAS1, TEAD2, TENT5C, TEX261, TGOLN2, TMEM119, TMEM132A, TMEM263, TMEM44, TNC, TNFRSF19,
TPM3, TPM4, TRHDE, TRIM47, TRIM55, TRIR, TSPAN5, TSPYL1, TTLL7, TXNDC5, UBE3C, UHMK1, UQCRB, USP39, VCAN, VPS54, VSTM4, WDR45B, WNT5A, WSB2, YES1, ZEB1, ZFHX4, ZFTA, ZNF22

Gene set: H2A Isoforms Interplay Wi38 Siphf14-Sisirt1 GSE131576 2
Study: GSE131576
